Perturbed factor: BCLAF1 (DataSet_01_214)
Organism: Homo sapiens
Source: KnockTF
Method: differential expression after knockdown or knockout of a transcription factor or cofactor; direction is not given

Most changed genes, in the source's order (500):
UGT2A3, CDH12, PIWIL4, MMP1, CAGE1, SPATA1, RPE65, P2RY14, HS3ST3A1, BCLAF1, C9orf57, ABCA12, STX19, NKX2-2, LOC100129620, SPRY2, ITPRIPL1, GNAT3, LAIR2, THEM5, FKBP1B, TCEAL7, ACYP1, CYP24A1, LY75,
LINC01553, SIAH3, AKAP12, PDCL2, MIP, GLYATL1, DNAI7, LRRN1, KRTAP4-4, BRDT, CHRNB4, PRORSD1P, PCK1, EOMES, CXCL11, PDP1, FZD4, MX1, STBD1, NRP1, GALNTL6, ABCD2, OR5K1, HSF5, LRRIQ1,
ADAMTS3, ZNF750, MSN, CCDC102B, OR2W1, CD1D, CPB2, MGAM, C9orf152, LRRC34, NCKAP5, GPR37, GHRH, LRGUK, KLRC4, IFNK, MGC27382, GTF2A1L, BTF3P11, ITIH3, DEFB108B, SLC17A8, TRIML1, ARL11, TM6SF1,
TYRP1, EPB41L4B, DNAJB7, PNLDC1, GP6, TMEM138, GALNTL5, SLC26A3, ADGRE2, KANK4, ZNF596, SI, C8orf34, RSAD2, IFIT3, LOC284294, PCSK1, PSCA, GARIN2, IGSF11, HDX, RAPGEF4, UGT2B17, RNF217-AS1, MSH4,
NT5E, IRF7, CST6, SVOPL, TEX12, BCHE, RSPH4A, ZNF607, MIR646HG, KERA, KRT6A, TWIST1, SCN1A, PLCL1, KLHL31, DCAF12L2, INPP1, XKR7, GJA1, SFTA1P, B9D2, DRC12, VLDLR, LINC01599, IFIT1,
LHX8, AKT1, GAS2, KRTAP4-7, LGALS3BP, FAM9A, OTOS, CFAP90, CXCL5, CNN1, ISX, DCST1, CCDC141, KRT38, RBM46, TERB2, SLC25A2, OAS1, NKAPL, SETD4, MGC16025, GPR22, ENPEP, UGT2B4, IL18,
ZMAT4, TMEM158, ATG4C, IRF8, TAAR1, POTEKP, ITK, NAA11, AOX2P, SH2D2A, OR2L13, CABCOCO1, AP2M1, SCN3A, ALDH8A1, ADAMTS6, DEFB129, DRAP1, ATP6V1G2, MMP10, LHFPL5, TCAF1, C6orf141, PDZRN4, DOCK4,
CNTN3, C14orf39, FOXD1, IFI6, IFI44, C4orf36, GIMAP4, HAAO, FBLN7, OIT3, TCN1, BMPER, C3orf62, OAS3, GPR52, CH25H, PBOV1, NECAB2, SYT14, ISG15, PLK2, IFIH1, SYPL2, LOC340017, AKR1C4,
CHL1, S1PR1, CCN2, NLRP10, UHRF2, TBC1D9, WNT5A, ZNF492, SLC10A1, FAM170B, LIPC, PTGR1, USP53, C5orf34, TAGLN, LCTL, CAMK1, SLITRK1, TBX19, SUSD5, EPYC, USP18, BATF2, MOGAT3, SKAP1,
ZNF449, TNIP3, CNPY1, NGF, TAS2R40, KRTAP4-3, XYLT1, C1orf87, HEPACAM2, SEMA3A, POGLUT2, ACOX2, PCP2, NRG4, MTCH1, MN1, RAB40A, LIMD2, CCDC110, UCMA, CORO6, TMEM191A, PYGM, NLRC3, CDH7,
PRG4, DCAF4L2, CCDC121, MAMDC2, RIBC2, POU5F1P3, EPN3, LAMP3, ANP32D, ACSM1, FOXB1, TMPRSS11B, KRT18, CUX2, RBM11, SLC4A2, CCR3, HYAL6P, SLC27A6, AIFM3, OLFM4, LOC284788, PPP2R1A, NCEH1, KBTBD3,
PRKD1, ENPP2, SEMA3C, ATP5MF, GPC6, MYF5, IDI2, HTRA4, ZNF99, MX2, PMF1, SPAG1, SOX18, MYBPC1, MYO1H, LGSN, ZNF296, CYTL1, ODAPH, GPR45, ADAMTS12, GJB5, RRN3P3, PCDH8, TMEM119,
KRT222, TOMM40, CD247, UMODL1, KRTAP4-12, HAR1A, TDRD9, LILRP2, SPRR2B, LINC02145, CD3G, DGCR5, SH2D4B, RLN2, LEMD1, EXD1, OXGR1, BSN, GPR18, GET3, CLCA1, MMP21, NUP210L, SH3BP5L, COX8C,
IL6, GC, PRIMA1, C9, FSIP2, MPPED2, FOSL1, GTF2IRD2B, WFDC6, CTF1, LOC145474, FGF7, GAS5, KIAA0319, CARD18, LOC401134, TEX56P, SERPINB11, MUC5B, COL15A1, HCLS1, CASQ1, LANCL3, MGAT4C, ST6GALNAC4,
GRK1, HLA-DMA, MAGEA11, CPNE4, CRISP2, KRTAP1-5, IL20, POU4F2, PTPRCAP, AMIGO2, RHOBTB1, IL13RA2, C19orf33, GAPT, IFI27, BCO2, CNRIP1, ZNF766, FCGR2A, PPP1R3A, AOC3, NLRP7, NEK5, DEPDC4, TNNC1,
MPZL3, FZD6, ADIPOR1, ILK, LOC285768, SST, CFAP276, EPHX1, HEATR4, IFITM1, ATRNL1, ATP13A1, HSF2BP, KIF24, TBC1D2, DENND1C, POLI, PCDH11X, TNFRSF13C, PRSS35, TIMM17A, GIMAP6, SLC38A6, TCF24, LOC100130331,
HCG27, H2BC4, TRPC6, IPO4, RNASE6, ARFIP2, LMO7, ANKRD6, NAPA, MMP12, GZMA, RFPL3S, COX17, ADHFE1, COX7A1, CRYGC, C5orf58, SPI1, CCL20, GOLT1A, TFF1, P2RY13, LOH12CR2, HSD17B3, ACADSB,
OPRK1, RASL11A, LAP3, EGFEM1P, TEKT3, SLC2A2, DPF3, RAD54B, ZBED2, ATXN3L, PJVK, NOX3, CLEC2L, KL, IRF9, FBXL13, TMEM26, ABRA, EYS, GNG3, AKR1D1, LY6E, FREM2, ZSWIM2, HERC4,
GABRG2, HYDIN, ARG1, ACOT6, RGN, DKFZp451B082, TMEM167B, SAMHD1, HESX1, EYA4, PPP1R9B, TTPA, HAS3, IGFBPL1, DUS3L, LOC100128288, BANF1, SYT4, FETUB, MEIS3P1, FSTL5, ZNF732, TBC1D21, SLC7A5, DLEU7,
ANKRD23, GALNT17, PTPRM, AADACL2, AGBL2, ZNF148, TBR1, VXN, ABCC2, ALPP, UVRAG, ENAH, ATP1B2, CELA2B, P2RY10, TMC1, UGP2, CPXCR1, FLJ16779, AFAP1, CCNB1IP1, NEXN, CHRNA6, HPGD, GCK
